# Olvance

Organism: Homo sapiens
Source: Harmonizome dataset DeepCoverMOA Drug Mechanisms of Action
Set type: drug perturbation
Association: gene-small molecule associations by differential expression of gene following small molecule perturbation
Measurement: protein expression by mass spectrometry

High expression (99):
CELSR3, ENO1, HOXA10, CENPE, CCNB1, TANK, ELF4, IFNAR1, PSRC1, PLK1, RAB28, EHF, TTLL4, ARHGEF37, ARHGAP19, LRRC49, GPSM2, CDC20, UCK1, ZNF814, MIB2, ZBTB41, IL13RA1, SYNGAP1, DLGAP5,
OPA3, GTSE1, FDX1, ERICH5, FANCM, COMMD5, AURKAIP1, USP43, BORA, UBE2L6, PHF19, EEPD1, KIF20A, TPM2, TROAP, LRFN4, PTTG1, TTC7A, SPPL3, DNA2, CDCA7, ZNF670, HMMR, ANP32A, ID1,
NR2C1, ZUP1, CCNB2, NDUFA2, ZFP62, DERPC, SUV39H1, SACK1D, MCOLN1, CALU, ANLN, DEPDC1, ENTR1, NR2F2, ZBTB24, PFKFB4, SLC6A8, MIS18A, SPAG5, ACTBL2, NAF1, INCENP, CENPH, HIPK1, GTPBP8,
FAM124A, SHCBP1, DDX12P, BUB1, KLF10, KMT5A, UBE2S, RWDD1, KNSTRN, STX1A, CKAP2L, ISCA2, SKA2, BAIAP2, RAD23A, GMNN, KIF22, GABPB1, IQGAP2, LRR1, NUSAP1, MCM8, PBK, MAD2L1BP

Low expression (100):
AZGP1, PIP, ZNF444, GJC1, IGFBP3, LYSMD3, SLC45A4, PRODH, NR1D2, TNFRSF10B, E2F7, HMOX1, TAPT1, TNFRSF21, FTL, CMC1, TFAP2E, TPM4, CKM, PPARD, FGF2, SLC35E1, SNAPIN, PTP4A2, SNRPC,
SDHAF4, SLC38A2, FN1, HBA1, DNAH9, RELT, NCOA4, MSRB2, HMGN4, ZNF771, SIDT2, TIMP3, ADAMTS7, SPG11, CHST12, HM13, TMCC3, UVRAG, VTN, DAP, ANO10, ANAPC11, ZDHHC23, CLASP1, LRP10,
KIAA1217, PCBD2, F13A1, FAM120C, SETD5, ABHD3, RBX1, ATAD5, SLC25A21, BSG, TYMP, TSPAN3, CALHM2, SLC20A1, GRAMD1A, SAMD12, RAMAC, FTH1, PYGO2, FAM161A, F5, SPCS1, PLEC, BRD9, OPHN1,
ADIRF, MIEF2, PGPEP1, TSC22D4, MFAP3L, EMP3, PTRHD1, OSCP1, SERAC1, STMN2, RNF220, RNASE4, FSTL3, ENSA, PMS2, MARVELD2, MGAT4B, RASSF3, SEC24D, NDUFA11, LIMCH1, INHBA, CHRD, MAOB, TMEM183BP

Link: https://pubchem.ncbi.nlm.nih.gov/compound/130881
